Organism: Homo sapiens
Source: Enrichr library RummaGEO DrugPerturbations 2025
Set type: genes differentially expressed after treatment with a drug or compound
Resource: https://rummageo.com/

Up-regulated or higher (740):
SLC10A6, USP17L7, ODAD4, KIF12, C11orf87, CLEC4A, GAS2L3, ZKSCAN2, RCC1L, MTARC2, RSAD2, DEF6, GAREM1, LRFN2, ECHDC3, ZC3H6, TRIM58, ITGB5, ARPP21, NCR3, KLHL13, MYLK2, ZNF780B, NCAPG, GDAP1,
COL24A1, GOLT1A, CARNS1, STAMBPL1, SMOC1, HOXA10, PRL, BBS5, TTPA, ADM2, PCDHB16, ZNF862, COL11A2, ADCY7, OXCT2, OR2W3, PBX3, GALNT8, PAN3, ATP2C2, RBPJL, PSTPIP1, DENND6B, USP53, PLA2G4A,
GSTA4, TMEM79, H2AC11, THNSL1, KCNG1, H4C15, TNFSF13B, LURAP1L, SMIM10L2B, PARS2, EVI2B, ITGAM, CACNA2D4, CD37, GGTA1, FLG, CSPG4, EMB, COL22A1, LDHC, LY75-CD302, RNF166, CLMB, B3GALNT1, IFRD1,
KCNMB3, TBX18, GRAP2, KLRF1, NT5C, NBPF4, BCDIN3D, ARFGEF3, PRR5L, HMGCL, RADX, TFEB, FBP1, NOTCH1, ZNF879, KIF21B, TRIM59, TLR1, NSUN5, NTMT2, RHOBTB3, RUNDC3B, S100A4, ALDH3A1, MEST,
DALRD3, CARD9, FURIN, FAM151A, WDR35, RGS3, CACNA1E, SPDYE13, CRMP1, ADGRB3, KAZALD1, PLEKHA6, HOXA7, PITPNC1, NUDT16, ADRB2, TSPAN5, CYREN, CCDC69, SPATA12, PLXNC1, NKG7, UPK3A, INTS6, SRXN1,
OR4M2B, ADH6, KCNMA1, PTPRC, THAP3, LCLAT1, CCDC169-SOHLH2, DEPDC1, PEG10, MOK, ARSL, CATIP, ADRA2C, KDM6A, DPT, MSH4, SYDE2, DENND2D, BAMBI, CD300A, GMNN, PTPMT1, ARMCX2, PTPN13, CCR7,
DST, TBCEL, BIN1, KLHDC8B, JAKMIP2, HOXA5, PLEKHH3, MYH13, GABRG1, MYO1F, IL21R, KLHL30, UNC93A, P2RX7, GPR158, LIN28B, TENT5A, MAGED4, LIAT1, RGS18, BSCL2, ASB2, TUSC3, ALPK2, SH2D3C,
CCL4L2, CLEC2D, SLC15A3, ELOVL7, POLD4, BATF, TMC6, HMX2, SYT12, SETD4, BMP8B, CXCR2, ZNF517, GALC, TOGARAM1, C16orf54, OR6J1, HOXA9, COL14A1, CFAP20DC, MXRA8, GPT, RNF152, KCTD1, PER3,
COX8C, TRIM46, LCN6, C1orf115, CCL3L1, CCNA1, SYNJ2, ANXA2R, FN1, IGDCC4, RTL6, SIGMAR1, AKR1C2, CYSTM1, TLR7, PCDHGA5, BEGAIN, TMEM178B, ADAP2, TAF1B, AQP3, DYNLT3, OR51T1, APOBR, FCGRT,
RCN3, OTUD1, IRF5, ZFP3, VEPH1, SARM1, GABRA3, ELOF1, PTGS2, H1-6, TEAD2, TRIM4, STX1A, AOAH, CDK17, RAB39A, ZNF711, OR1L8, BCL2A1, CCL4, HOXA6, FBXO6, NME5, ZNF521, CREBRF,
B3GAT2, PTPRB, SCN8A, L3MBTL4, RASD2, RTKN, WDR91, BCL2, NKD1, RHOQ, KICS2, CLDN15, HRNR, EMP3, CD96, DAD1, GATAD1, FAM131A, ERFE, BRINP2, ZNF501, SAMHD1, NPTX2, MAP7D2, AFF1,
SNX10, HES6, TES, LAMP5, CTSW, ADORA3, GPR35, RNF175, SLCO4C1, LILRA1, IL1RN, LINC02798, ZNF641, SIPA1, ARMH1, ZNF630, SPATC1, ARHGEF16, SLC6A5, TESC, SLC7A7, ZNF594, ZNF503, ANGPT4, WNT10B,
MS4A4A, CD7, R3HCC1L, H2BC4, EPHB6, TCTN1, SESN1, TCF24, ZBED8, SIGLEC10, ZKSCAN3, PPP2R5C, SPPL2B, FAM78A, SH2D2A, TFR2, KLHL14, PIK3IP1, TSLP, RELB, SLC14A1, HSFX1, ALPL, MSRB2, CCDC88B,
ZNF469, ZFX, IKZF3, PINLYP, ZNF789, CAPN2, SLC40A1, DDIT3, FAM90A1, TMEM221, GPR150, BTBD6, ELAVL4, TSTD2, LCN8, SMIM29, TRIQK, ANKRD31, PIR, ELOVL3, EDA2R, HPSE, AGRP, CHST13, APOL4,
SRPK3, VAT1L, OXER1, UCN2, COL16A1, ZDHHC1, STOML1, F13A1, SLC2A9, ZC2HC1A, CYP2U1, NPAS2, KIAA1614, CDHR3, ABR, CFAP263, PARD3B, C1QTNF5, NRL, RNF19A, SERPINF1, NEGR1, CCDC149, ABTB3, OR2T8,
SLC12A8, MEIS1, UPP1, C5orf34, GTPBP10, SLC7A3, ZFTRAF1, LILRA2, PRKAG2, NOTUM, PKP3, ADAM19, SLAMF1, ARSD, SMIM1, CCDC74B, DENND11, MAP7, CYTIP, SPSB4, FCHSD1, TNFRSF11A, TMEM196, TLE3, EPS8,
COL23A1, SPINT1, GPR39, ZNF322, TMSB15B, C11orf21, GPRC5D, INSC, SNCA, NAPSA, CHEK2, MCOLN2, PICK1, ESRP1, PIGR, NRXN2, TNFSF13, ARHGEF35, TRAPPC2, CFAP92, FAM161B, NTN3, FUT4, TSPO, SLC1A4,
ZIC5, FSTL1, CLEC4D, GCNT2, KBTBD13, IGFBP2, KCNK10, IRF2BP2, HOXA3, NUDT2, PRKAG1, BAIAP2L1, INPP1, PRR33, LPIN2, CCN3, TRIM63, NKX3-1, SLC46A1, CCNB3, ZNF470, DTD1, PRKCQ, RTN1, LTBP3,
LPAR1, ZNF319, GPR17, MS4A14, TMX4, LYN, PANX3, VWA5A, LEKR1, DNAAF3, LPIN1, QPRT, PLCL1, ADCK5, GNPDA1, AKAP3, TAPT1, RASGRP2, OPRL1, ANKRD18B, TNFSF8, HOXA11, CKB, RAB19, TMEM140,
SOWAHD, SEPSECS, ABHD4, GSE1, ATP8B4, SPATA9, IRAK2, TPH2, RNF149, DHCR24, PSD2, ATP6V1E2, SULT4A1, FPR2, FBXO44, ANKEF1, GPR132, SGCA, MTERF1, C10orf105, C6orf58, GBGT1, SPDYE15, DPEP2, GPC1,
RAB6C, SERPINB12, TRPM1, ATP6V1G3, RGS1, FGFR4, HOXC4, ATP10A, TRHDE, NICOL1, LAMB3, CDK6, GABRD, ZBED8L, HMCN2, RHEB, TNFRSF13B, INSM1, DAPP1, POLL, DEPDC7, TNFRSF4, FGD2, CLEC17A, FAM53A,
CDKN2C, CIB2, CCDC81, ZNF425, TMEM216, LMO4, VIPR1, UROC1, LTC4S, ZNF771, TMEM44, ADAMTS12, LY9, PRSS12, EYA1, ITPKB, DRC10, ORC5, TSC22D2, SLC35G1, COMT, STXBP5, CPEB2, ARHGEF10L, LRRC24,
CAPSL, BCAS4, KIF7, EFCC1, EVA1B, ADA2, ANAPC11, BASP1, GLYATL2, NUAK2, RAB11FIP4, H2AC1, MBNL1, SLC67A1, TAGAP, ZXDA, MTERF3, FAM13B, POPDC2, SRCIN1, SLC2A6, RRP8, PRSS57, RFX1, HES2,
TREX2, PHLDA3, SPINK2, SPNS1, RNF146, LMX1A, TRMT9B, CTTN, FAM110A, C3AR1, SYT9, AMPD3, EEIG2, PLEC, SLA2, SQOR, SLC35G2, CNRIP1, GPR65, SMPDL3A, CCDC73, ZBTB7B, BRINP3, NOX3, METTL27,
CACFD1, C8orf82, JAML, COTL1, C8orf88, ESPNL, PRRG4, TSNARE1, TUBG2, NR2F6, SV2B, RPH3AL, CLTRN, ALDH1A2, PNMA8C, PTPRCAP, CCDC71, ZNF282, CD70, SLC6A13, ADGRG7, AMIGO2, RORB, CD151, NFIB,
CCDC169, CTSH, SMTNL2, MORC1, PPP1R27, CD59, TRIM73, PKIA, C1orf162, MPZL3, SH3GL3, NCS1, CEL, ARHGEF12, P2RY1, DIPK1C, CSKMT, LGALS1, LSP1, TRMT5, KRIT1, MORC4, ANKRD6, SLC4A8, WNT8A,
UNC79, ELL3, UAP1L1, NCOR2, RETN, PTGS1, JAM2, ARL9, FCGR3B, PLPP7, EMID1, KASH5, ZNF395, HCLS1, TWIST1, SLC7A8, RASAL3, ZNF619, BEND6, CCL1, CCDC57, TBC1D26, LGR4, IL33R, CFAP61,
H3C7, COL15A1, GDF6, DNAH17, TRH, SEMA3G, ERICH2, PTPRR, KNDC1, P2RX1, RUNX2, RIPK3, GPR85, LAMA2, PRSS37, MTO1, PLEKHO2, ZNF572, PGAP3, ALOX12B, ASCL5, SPACA9, ACOT11, DRAXIN, HOXC6,
CCL3, VPS25, PARD6B, ZBED2, GRIK4, ZNF114, ARHGEF40, DET1, TG, RAD52, KLHDC10, ARHGEF5, ALKBH8, SCN9A, CCL28, NECAB1, NINJ2, GPC5, RNF217, C11orf97, GTF2IRD2B, MTARC1, ASPNAT, FGD3, ARMC2,
DPYSL3, TREM1, RGS19, FAM169A, RNF144A, TMEM185A, GPR82, IL22RA1, ERBB2, SLC66A1, GFI1B, DIRAS1, RASGRP1, CREM, MAN1C1

Down-regulated or lower (1499):
ZNF43, EIF2AK1, STAT3, KCNN4, DHFR, RBFOX2, SEPTIN9, TEF, CNNM2, AVPR1B, NDUFB3, DAAM1, GFOD1, RAB13, WSB2, NFIX, FERMT2, ARF3, RBBP9, DBNL, FLT1, MOB1A, TMEM123, GPAM, ZNF814,
MED4, SEC14L3, PIK3R3, ZNF615, MAP4K5, TCF7L2, LRRC3B, FGFRL1, STAT1, CTPS1, PXDN, SLC9A7, TRIM25, TMED2, PTRH2, ABCC4, ANGPT2, SLC25A44, ZNF540, PKN3, S1PR3, ELK4, SMAD6, ISY1-RAB43, RAB11A,
FTO, ZNF12, SDE2, MAFK, NBPF20, SNRPN, EFCAB14, MYH10, PTPN11, ZNF772, ELOVL2, ISM1, DERL2, ICOSLG, USP32, ELP4, THAP12, EIF4G1, NOMO1, SLBP, KBTBD2, RAI1, CRELD2, SLC9C1, SLC12A6,
UTP14A, CDC45, SPRTN, UNC5D, SGTA, NPIPA5, CALD1, ZMAT2, STAT2, F2RL3, CENPS-CORT, LRRC8C, TAX1BP1, ISCU, DNAH11, P3R3URF-PIK3R3, LUZP1, SLC35D2, ITIH3, HIVEP1, PSME3, ZBTB6, MISP3, TRIM6-TRIM34, HDAC2,
GK5, TRMT10C, MAPKAP1, GOLGA6L9, WIPI1, CD47, PDE8B, RBM8A, BRIX1, SPC24, EPB41L2, FBXO9, NBPF3, JMJD6, GAN, ZFAND4, OTUD3, GTF3C1, RNASEH1, DNMBP, GADD45B, LRFN3, ELF5, SERPINH1, REPS1,
TMEM87A, JAK1, MAP4K2, KDELR2, CCDC85C, CDC26, CSNK1E, HNRNPH2, ERAP2, STC2, HDLBP, TRMT6, SLC16A6, COX19, SNRPA1, TIMM10B, RNF130, CFAP20, DIDO1, SETD1A, GRB2, YJU2, ESAM, TLE1, TPT1,
SPRED2, LAPTM5, FRS2, EPHA4, HNRNPDL, HIP1, ZNF583, VAMP2, SPEF1, MPC1, WDR12, RTN4RL1, ASB13, G3BP2, TNFRSF1B, HP1BP3, TMLHE, RGMB, RPS6KC1, NF1, SNRPF, SAV1, NRBP1, ADD1, CRYBB3,
KCNK4, JMY, COMMD6, TBC1D20, EFNB1, FEN1, GPHRA, TSC2, MXD3, ZC3HAV1, OCLN, PRKCI, HNRNPA2B1, LZIC, DNAJB11, CDIN1, ACTR2, TGFB1, EDARADD, AXIN2, SARDH, RRAGD, CRLF3, SV2A, IFIT2,
SH2D4B, HECTD3, DPEP2, ZSWIM8, ZBED11, RAB25, TSPAN14, ACTN1, SRSF1, WWC3, RIPOR1, CEP70, UCHL3, GSPT1, FRAS1, CDC50A, ZNF718, MAPRE2, HLA-DQA1, STT3A, ADIPOR1, GOLGA2, SPTSSA, SF3B4, PAG1,
EXOSC6, SPRY2, ANKRD10, ARHGAP5, MBTD1, RIDA, NRN1, ZNF337, MMGT1, HARS1, KDM1A, XKR4, USP42, GTPBP4, ERO1B, RTN4, DUSP4, ZNF681, TRAK2, BZW2, NUP42, CHRDL1, IL17C, ADGRG1, IDH3B,
ICMT, AFG2A, ELMOD2, NTPCR, COX7B, ZNF358, MRGBP, PRPF18, PLAC1, RBM34, TNRC6C, TRIM5, CDC25A, ZNF77, DGKZ, NIP7, SFXN1, SESTD1, TUBGCP4, YBX3, ZC3H11B, USP9Y, EIF4E2, SEPTIN6, EXOSC4,
CUL3, CPAMD8, GNAI1, FAM168A, GRAMD1B, MTCL1, TTLL10, NDST1, SRD5A1, C14orf132, RUSC2, OTX1, LARGE1, PRR20G, KLC3, C1GALT1, CYCS, UBE2V1, GABARAPL2, GPR161, USP7, HYAL2, VGLL4, DLGAP2, ACLY,
IGF2BP3, LSM14B, MAN1A1, SCML1, PREX1, AP3M1, MRPS17, RECQL, CTHRC1, FUNDC2, TOPBP1, IQCK, SOS2, SERTAD2, ADGRA2, BCLAF1, DPY19L2, SNORC, GOLGA8A, CREB3L1, SLC6A6, EPHX3, CABLES1, PLA2G2C, CCM2L,
HSDL2, CLTC, DMXL1, U2SURP, GAS2L1, TFPT, TMOD2, DIP2C, TCEAL1, SORBS1, GET1, CISH, COMMD3-BMI1, HRK, ATF6, RBM6, DNAJC3, TSPYL2, KLHL5, CDYL, NUFIP2, ARRB1, KPNA3, WNT9A, CLPTM1,
EHD1, AHCYL1, SPTBN1, RABL6, TMED4, RHOC, TNFAIP3, MYEF2, GGCT, MRPL50, SP4, MINAR1, NRBP2, TBC1D22B, XPO7, CALU, GID8, ACSM6, POMGNT2, FAM171A1, SULF2, PDK3, NDUFAF2, CRTAP, ANO10,
TMEM132A, DAZAP1, GDPD5, ZNF442, QRICH2, ARL6IP4, NPL, STX4, COG6, ELMO1, DCTN1, DNMT3A, UBE2D4, NUDT5, ULBP2, SLC35A3, FANCD2, ZNF717, TENT5B, MCM10, GMCL1, DDA1, NMT2, B3GALNT2, TSPAN9,
INAFM2, CLDND1, SNX8, IFIT1, CPAP, SOAT2, ZSCAN18, MSX1, DDX3X, ATRX, ELOA, SRSF5, EID1, CD9, CASP7, ERO1A, ZFP28, GPBP1L1, SRRD, CCNJL, CCDC196, NUDCD3, NT5DC2, PPP1R18, DDX17,
TXNDC5, SNAP23, BCCIP, GIPC1, UBQLN4, NDUFB1, PTMA, VTI1A, ARHGAP44, KTN1, TTR, KIAA0513, MCU, LAIR2, LDLR, ZEB1, SNURF, KDF1, SLC25A28, TBL1X, SCD, PRMT2, LENG8, SLC43A2, PSMA2,
SESN3, ARB2A, LHFPL6, PTGES3L-AARSD1, FBH1, RBKS, TMEM237, LRRC45, EPHX1, FGFR1OP2, HDAC7, CUL9, NSMCE4A, GPHN, BAIAP2, ZDHHC20, AP2B1, MEGF8, STK38, RAB1A, SLC9D1, CCNYL1, SIX5, EML2, MEX3A,
GCNA, PRDM15, ARL3, SFI1, MSR1, DFFA, BPNT1, TANC1, OSBPL10, RPL17-C18orf32, VCF2, TTLL1, EPM2AIP1, ACVR2B, NT5C3A, PIP5K1C, VPS41, SPATA13, TRA2A, SDHA, CDC42BPB, ABCG2, ENOX1, FKBP2, STIP1,
OSTM1, VPS45, SMC6, CDC37, NBPF1, H3-3B, UBE2J1, PTGES3L, EIF4EBP2, EVC2, NEDD4, TMEM183A, DNAJC9, CHN1, ANO8, DOCK7, GNG7, SCD5, SLC16A14, SPATC1L, CYP27B1, PNPT1, TMED6, WIPI2, KIF3A,
MNS1, KCND3, ZGPAT, THUMPD1, CCDC137, MED9, ZNF256, VPS8, RAB27A, SLC48A1, ABCD3, LOC102724560, UBE2G1, RABIF, ECD, ZNG1A, ATP2A2, RALB, PLEKHN1, MOSPD1, INSIG1, TULP4, EIF2D, ZNF608, FBF1,
PMP22, TRERF1, MARVELD1, ACD, AS3MT, LRP8, SLC1A3, PLAUR, TMEM106B, LARGE2, MDGA2, TMEM120B, DPY19L3, BEST3, PAX8, ATG4A, DIP2A, ZNF549, STARD3NL, SLC16A1, PARD6G, F8A1, PLEKHA8, TOPORS, MOB1B,
SYNCRIP, MRPS21, CEMIP2, HDGF, CRLF2, GNG2, LZTS3, CWC15, VN1R1, TMEM231, GLCCI1, CPNE7, ARPC5L, GNG11, ZNF544, TRIM47, CALCOCO1, RAP1GDS1, NOPCHAP1, PARP9, ZNF175, CEP104, RFX3, RASD1, BTN2A2,
GPR3, RHPN1, HIC1, PCGF2, NEDD4L, TRPM2, PPP1R14B, WDTC1, TPST1, BCKDHB, LLPH, ZNF670, ZNF367, HNRNPUL1, DMPK, CARD16, GALNT2, RBBP4, MLLT11, ALS2CL, DERL1, TXNL4A, ANKS4B, STK26, RPL6,
NOP58, TPO, SNX13, RPL26, LZTS2, SANBR, CEP85L, GPR176, SMAP2, UBE2T, FOXN3, CDON, NEO1, MYBL1, SLC39A6, HIBCH, ANP32A, UTP3, CLEC14A, LRRC26, ID2, BEND3, PROSER2, NOD1, TIPIN,
RAB22A, UBA5, CELSR3, PDE4B, DAG1, RDH10, ARHGAP9, EOGT, VMA21, KIF5A, SIDT1, GRAMD1C, SPAG6, SRSF6, HACD2, MPRIP, MYO5C, LYRM7, MFAP1, YWHAB, SNRNP35, RBMS2, C11orf96, DPEP1, RAD17,
RPGRIP1, PHF6, NKIRAS1, PRPSAP1, TDG, SCAMP1, UNC13B, SUN1, TMEM167A, UBA7, TMEM63A, PALD1, ZNF618, PIEZO1, RPL36AL, EIF4G2, ST3GAL6, PLEKHG4B, GDE1, AP1S1, SEL1L, TRIM9, BRI3BP, RPS4Y1, MRPS24,
PNISR, MAP1LC3C, TRIR, DCPS, NFS1, FUBP3, USP46, DDX55, SFMBT2, CDK5R1, VDAC1, LTB4R, FOXK2, CILK1, HSD17B4, CD63, MALSU1, IFT81, SYCE2, HDAC4, KANK2, FLNB, PPP6R2, NSA2, STK32B,
HLA-B, AEBP1, CWC25, IFIT3, CYB5A, CSNK2A3, TOMM20, NEK6, NFIA, GNB1, LMAN1, STARD4, VASH2, DDX46, RAB5B, WDR70, HERPUD2, ZNF134, ETFRF1, AGK, SSBP2, CDK13, ESF1, GPX4, GOLM2,
RCAN1, NRG3, RSL24D1, NNT, PARP1, PDGFA, CCDC40, SHC3, GDI1, PPP1R9B, KIDINS220, AMZ1, ULK4, ZNF268, DTX1, KLHL12, RP1L1, HPS4, BAG5, GRID2IP, RASAL2, ITGA6, MATR3, TPMT, SCAI,
L2HGDH, NRGN, RBM4B, LAMTOR2, LRRC14B, WASF1, PDE4A, NIPSNAP2, FAM120A, IL17RC, HMG20B, EMP2, MARCHF7, SLC41A1, SPICE1, PABPN1, TMEM170B, RNF24, PTPRF, UBL3, HNRNPH3, CEP57L1, SNRNP27, RBMXL1, UBQLN2,
RGPD5, TRA2B, STX8, HAT1, NSG2, INTS8, DNAJB5, DDX5, DYRK3, RBBP6, NFKBIZ, SRFBP1, RNF144B, DNTT, TDRKH, RPS4Y2, SPRED1, SWT1, PURB, UMAD1, ZFYVE16, RAB5C, PRPF31, SRSF3, CIZ1,
COA7, POLR2B, GNG12, PTPRJ, ZNF614, CHAF1A, PHLPP2, GPR171, IL4R, YAE1, CSRNP1, CERK, HEXIM1, B3GALT6, SMURF1, HMGXB4, IQGAP3, AK4, ZIK1, TCL1A, ERCC6L, ZNF565, RSPH1, B3GNT9, TNF,
ARFGAP3, DYNC1I2, ATF5, SGPL1, CLEC20A, RPL38, SERPINB9, THEMIS2, H2AZ2, BUD13, POLR2J3, CAMK2G, NUDT9, SLCO5A1, PRNP, EIF1AD, PRDX1, DHX57, XPR1, ANOS1, KIF3B, C2orf69, STARD13, ZNF606, CHORDC1,
JARID2, RGPD1, CCDC85A, COG7, ITFG1, TARDBP, ACIN1, SMTN, MEF2D, TMEM245, CDH5, NPR2, GCSH, TIMM21, CHSY1, PPIP5K2, ANKRD12, EIF3C, MDK, DNAAF5, PDE3B, HMGCS1, CBFA2T3, IGF2R, AKAP8,
ZNF443, KDM2A, CYTH2, BMP4, SNAPC3, MYO19, PCYT2, EIF3B, DLX1, OGDH, HOMER2, KCNAB3, MAT2A, LAMC1, FAM20B, LNPK, CHD7, RIMKLB, TTC17, CACTIN, CCDC14, SLC39A7, PDE8A, RRBP1, ZNF555,
GPRIN1, GPSM2, FAM168B, ZNF721, UBXN2A, LTA, PCDH9, TBXA2R, PIK3R2, SEPTIN8, ZGRF1, RAPGEF5, ACSL3, CYTH3, HNRNPF, ABCF1, CPM, FAT2, CEP152, GPALPP1, DHCR7, PIM3, BMPR2, ACVR1B, ZNF22,
OSBPL1A, NADSYN1, TPD52, GORASP2, CLCC1, THOC2, SMIM3, SEC61G, RALGAPA2, LASP1, TCFL5, SH3RF1, DENND5B, PPRC1, HACE1, ZNF8, MYLK, CMTM4, ZNF225, ENOSF1, ABCC5, ACOT9, VPS36, WIPF1, RAD18,
KLC1, SH2D5, NFYA, PHF14, IQSEC1, KNOP1, URI1, POLR2F, DDX23, GARS1, TXNDC16, UTP11, DESI2, MAPK6, PTPRE, ACADSB, FAM20C, ACACA, DNAH10, SCLY, GPR137B, AK1, ERC1, IARS2, CBX6,
NUCB1, CACNB3, ARHGAP12, TPGS2, FGD6, ALKBH3, POMGNT1, PTGFRN, DDX3Y, ATP5IF1, SIPA1L2, ATP4B, RABGAP1L, ZNF71, DNAJC8, ETV5, SLC7A5, ATPSCKMT, SLC39A11, EXOSC9, MAP3K19, BLVRA, PPFIBP1, SLC9C2, UTY,
TMEM210, ZNF714, UBN1, GOLGA3, MOB3A, RAPGEF4, PRRC2A, GOLGA8B, HMGN1, GLS2, ZFY, MTURN, RNF213, PPP2R5D, CERS6, APP, ATP8A1, DAZAP2, PCSK7, LYAR, RANBP6, OCRL, ST3GAL5, VPS13C, ILF3,
HBS1L, MITD1, ZNF737, DDX24, TASOR2, HMGB3, SMC5, FOXD4, DMXL2, HOMEZ, SMIM10L1, DLG1, SLK, UGT3A2, RPS24, SMIM12, NTN1, DNAJC10, NDRG3, AVL9, UBE4B, SBNO1, LGR5, C4B, TNFRSF21,
PFDN6, CNN3, GK, BACH2, PDXK, AGAP1, SNRNP48, JPT1, TOMM5, ACP6, ADAMTS9, CUL5, OPTN, CACNA2D2, ARL8A, HS3ST3B1, TASOR, C3orf52, PABIR2, CBX5, ELFN2, CHRM4, SLC25A16, APBB2, STYX,
NCOA5, AGPAT3, MRPL32, ZNF124, C9orf78, ARHGEF7, ZMYND19, RPS23, FBXO33, RERE, EI24, PHLDB1, LPCAT4, SMYD3, CEP20, CEP128, NTNG2, CNPY1, SLC39A10, LITAFD, SART1, PEAK1, TIPRL, GNA11, MARCHF8,
PHKB, PCYOX1, CDCA7L, ZMYM3, DPH3, ZBED6, ZNF827, TMEM38B, SYCP2L, PLCG1, SPIN4, UROS, TYW2, ADAM9, EIF4G3, EVI5L, CECR2, PFDN5, MICU1, SEPTIN7, SLC12A5, CKAP4, PET100, NDFIP1, PDZD8,
RCBTB1, CD83, PIGN, TOE1, CORO1C, NRDC, ACBD7, LMNB2, GTF2H2, ARHGAP10, TAF9, FGFR1, FYTTD1, MRPL18, TFRC, CDC42SE2, FBXO36, FASN, MAML2, RPL11, CC2D1A, TEX2, RAB3IP, EIF1AY, PGM2,
MMP12, FAM229A, DIPK1A, SNAI1, ZNF519, PTK7, SLC8A1, CCDC88A, ZNF106, PCNA, ZNF778, POLD2, NAV1, TENM4, KIAA1586, ZNF664, TWF1, GGA2, ZNF713, TRIM22, CMTM7, ITM2B, ZIM3, PRP4K, ZC3H11A,
UBE2C, ILF2, EXOC8, DHX35, TMEM255B, EXO1, ZNF57, FLOT1, PSMB2, SLC25A21, NR6A1, PTBP2, PIGK, TBL1Y, TMOD3, MUSK, ARF1, POLR3G, TMED7, PPIA, AK3, PA2G4, NANP, GCFC2, TM7SF3,
DTWD2, FKBP14, BCL9, ANTXR1, SLC23A1, UXT, FIGNL1, EHBP1, RTN3, KLF12, NOMO2, SLC9A9, MLXIP, VSIG2, MLKL, PRKCA, BTG2, TSPAN18, ATXN1L, CDK11A, KCNS3, NPEPPS, SCRN1, ACOT13, YTHDF1,
SFMBT1, MINK1, SPACA4, EPHB4, NCOA3, GUK1, LIX1L, GYS1, RBM15B, CLSTN1, TUG1, PREPL, GCM2, SREK1IP1, ATF6B, ITSN1, RAG1, DUSP6, MRPL42, TSLIG2, ZBTB7A, CMTM8, FEM1C, TRIP13, PLS1,
SEC14L2, ATP11C, PUS7L, USP48, ATP2C1, RAG2, SERF1B, BPGM, MIB1, PALS2, TSLIG3A, HS3ST3A1, GLTP, SLC2A5, PPP3CA, WDFY2, ZNF625, CRYZ, MSTN, SUPT16H, CSNK2A2, PLCH1, C1GALT1C1, CLEC16A, KIF1B,
DPP8, RTRAF, PLCB3, SUDS3, POLR1G, CHLSN, APMAP, RGS9BP, PDE6D, TTC3, ANXA4, CCZ1B, SLC25A4, RBFA, SEC63, FAHD2A, CCT6A, GRK4, CCDC195, ORMDL3, CD46, SEC11C, LRRC53, UXS1, RAPGEF2,
TSPAN15, CPSF6, PRKAR2A, LONP2, PPP1R11, P4HB, GBP4, KDM5B, TMEM156, DPY30, UBE2Q1, DOCK10, NEK4, MACO1, HAUS8, EIF4B, BRD9, ZCCHC24, HSPA8, MAPKAPK2, ZMYND11, RALA, BICD2, RIPOR2, SLFN11,
GALNT14, GRIPAP1, REL, MERTK, BHLHE40, APCDD1, PRKAB2, MAP7D3, OIT3, TUBB4B, MYCBP, GART, XPO1, PBXIP1, KIF3C, CTDP1, NECTIN2, MED12, ADGRF1, RASIP1, NUDC, CASK, ABCE1, CES2, PRICKLE1,
ZNRF2, CYP51A1, BCORL1, PSMG3, TWSG1, ATP8B2, LSM3, MYO1B, FN3KRP, SCAND3, SNRPD3, DIAPH3, SCARB2, SCUBE1, CETN3, GLB1, NDEL1, CRIM1, NPLOC4, KIAA1143, DNMT1, TMSB4Y, DIS3, CCDC126, TAF7,
HDAC8, EIF3D, STRBP, APOL1, RBL2, ZNF830, YKT6, TBC1D7, RHEX, KSR2, CASTOR2, RFX5, DPY19L1, BNIP3, MTM1, HMGN4, PACSIN3, PFKL, SLFNL1, LOC102724428, HNRNPAB, PIGM, LRRC7, LINGO4, PGAP1,
TSKU, SS18L1, AASS, DNAJC13, SCML2, WWP1, CFAP44, HABP4, PDP2, SVIP, ZBTB33, RAB7B, BCAS3, SLC26A6, ITGB3BP, SPTA1, SPTAN1, HACD1, LIG4, TM9SF2, ARMC9, SLC38A1, SERF1A, PDZRN4, CTSA,
RNF4, MLEC, QTMAN, SCRIB, NASP, OSBPL3, MRPL19, AKAP12, RBM12, HIBADH, SEC24D, PPY, DUSP7, FAM241A, NPY, PALS1, C1orf54, HRNR, PPP1R15B, TLE4, GLI3, ENAH, STX10, TMEM179B, LBR,
GCAT, MORN2, RAB8A, ZNF667, DDX41, ENTPD4, CBX3, GARIN5A, FBXW8, DDR1, SOBP, NANS, PEMT, KCTD10, RCAN2, KIFAP3, EMC10, MAGED1, RAB29, ARL5A, PAICS, LAIR1, REP15, UBXN10

Set: GSE174498,GSE174500 0 V 8 ASPARAGINASE HUMAN
Study: GSE174498, GSE174500
